Organism: Homo sapiens
Source: Harmonizome dataset LINCS L1000 CMAP Signatures of Differentially Expressed Genes for Small Molecules
Set type: small molecule perturbation
Association: gene-small molecule associations by differential expression of gene following small molecule perturbation
Measurement: gene expression by L1000 assay

Increased expression (100):
- 1060P11.3
- ABHD4 (abhydrolase domain containing 4, N-acyl phospholipase B)
- ADM (adrenomedullin)
- AKR1B10 (aldo-keto reductase family 1 member B10)
- AKR1C1 (aldo-keto reductase family 1 member C1)
- AKR1C2 (aldo-keto reductase family 1 member C2)
- ANKRD12 (ankyrin repeat domain 12)
- AQP3 (aquaporin 3 (Gill blood group))
- ASNS (asparagine synthetase (glutamine-hydrolyzing))
- ATF3 (activating transcription factor 3)
- ATP1B1 (ATPase Na+/K+ transporting subunit beta 1)
- AVPI1 (arginine vasopressin induced 1)
- BAG3 (BAG cochaperone 3)
- BCL6 (BCL6 transcription repressor)
- BTG1 (BTG anti-proliferation factor 1)
- C1QB (complement C1q B chain)
- CA1 (carbonic anhydrase 1)
- CA2 (carbonic anhydrase 2)
- CADM1 (cell adhesion molecule 1)
- CAV2 (caveolin 2)
- CBLB (Cbl proto-oncogene B)
- CCL18 (C-C motif chemokine ligand 18)
- CD163 (CD163 molecule)
- CDKN1A (cyclin dependent kinase inhibitor 1A)
- CITED2 (Cbp/p300 interacting transactivator with ED-rich tail 2)
- CLC (Charcot-Leyden crystal galectin)
- CRYAB (crystallin alpha B)
- CSRP1 (cysteine and glycine rich protein 1)
- CYB5R1 (cytochrome b5 reductase 1)
- DAB2 (DAB adaptor protein 2)
- DDIT3 (DNA damage inducible transcript 3)
- DDIT4 (DNA damage inducible transcript 4)
- DNAJB1 (DnaJ heat shock protein family (Hsp40) member B1)
- DNAJB4 (DnaJ heat shock protein family (Hsp40) member B4)
- DST (dystonin)
- DUSP3 (dual specificity phosphatase 3)
- FCER1G (Fc epsilon receptor Ig)
- FCGR3B (Fc gamma receptor IIIb)
- FGFR2 (fibroblast growth factor receptor 2)
- FOSL1 (FOS like 1, AP-1 transcription factor subunit)
- FOXD1 (forkhead box D1)
- FXYD3 (FXYD domain containing ion transport regulator 3)
- GADD45B (growth arrest and DNA damage inducible beta)
- GPM6B (glycoprotein M6B)
- GRN (granulin precursor)
- HBB (hemoglobin subunit beta)
- HBD (hemoglobin subunit delta)
- HCAR3 (hydroxycarboxylic acid receptor 3)
- HERPUD1 (homocysteine inducible ER protein with ubiquitin like domain 1)
- HMOX1 (heme oxygenase 1)
- HSPA1A (heat shock protein family A (Hsp70) member 1A)
- HSPA6 (heat shock protein family A (Hsp70) member 6)
- HSPB8 (heat shock protein family B (small) member 8)
- HSPH1 (heat shock protein family H (Hsp110) member 1)
- HTATIP2 (HIV-1 Tat interactive protein 2)
- IFRD1 (interferon related developmental regulator 1)
- IGF1R (insulin like growth factor 1 receptor)
- INHBE (inhibin subunit beta E)
- KLF4 (KLF transcription factor 4)
- KLHL21 (kelch like family member 21)
- MAP1LC3B (microtubule associated protein 1 light chain 3 beta)
- MBNL2 (muscleblind like splicing regulator 2)
- ME1 (malic enzyme 1)
- MS4A3 (membrane spanning 4-domains A3)
- MT1F (metallothionein 1F)
- MT1G (metallothionein 1G)
- MT1H (metallothionein 1H)
- MT1M (metallothionein 1M)
- MT1X (metallothionein 1X)
- MT2A (metallothionein 2A)
- MXI1 (MAX interactor 1, dimerization protein)
- NDRG1 (N-myc downstream regulated 1)
- NIBAN1 (niban apoptosis regulator 1)
- NMRK1 (nicotinamide riboside kinase 1)
- OSBPL1A (oxysterol binding protein like 1A)
- OSER1 (oxidative stress responsive serine rich 1)
- PAPSS2 (3'-phosphoadenosine 5'-phosphosulfate synthase 2)
- PLPP3 (phospholipid phosphatase 3)
- PPP1R15A (protein phosphatase 1 regulatory subunit 15A)
- PRNP (prion protein (Kanno blood group))
- QKI (QKI, KH domain containing RNA binding)
- RIOK3 (RIO kinase 3)
- RND3 (Rho family GTPase 3)
- S100A8 (S100 calcium binding protein A8)
- S100A9 (S100 calcium binding protein A9)
- S100P (S100 calcium binding protein P)
- SFN (stratifin)
- SGK1 (serum/glucocorticoid regulated kinase 1)
- SIK1 (salt inducible kinase 1)
- SLC3A2 (solute carrier family 3 member 2)
- SLC6A8 (solute carrier family 6 member 8)
- SLC7A11 (solute carrier family 7 member 11)
- SMPDL3A (sphingomyelin phosphodiesterase acid like 3A)
- SOWAHC (sosondowah ankyrin repeat domain family member C)
- SPRR3 (small proline rich protein 3)
- TFPI (tissue factor pathway inhibitor)
- TMEM45A (transmembrane protein 45A)
- TUFT1 (tuftelin 1)
- ZFAND5 (zinc finger AN1-type containing 5)
- ZFP36 (ZFP36 zinc finger CCCH-type)

Decreased expression (34):
CCN3, CCNA2, LDHB, PODXL, LRIG1, CCNB2, ARHGDIB, KPNA2, PCP4, CCNF, SLC5A6, KIF2C, KIF20A, MARCKSL1, PCGF2, CXADR, CENPA, TRIM2, CILP, VTCN1, LGR5, ESR1, CRIP1, GJA1, ADD3,
ACTN1, TOP2A, POLG2, SMAD1, PAIP1, CCND1, NPY, MXRA5, IKZF1

Set: BRD-A59145032_-666_HEPG2_6.0_h_10.0_um
